Organism: Homo sapiens
Source: Enrichr library RummaGEO DrugPerturbations 2025
Set type: genes differentially expressed after treatment with a drug or compound
Resource: https://rummageo.com/

Up-regulated or higher (356):
EEPD1, HOXB13, KRT80, EIF4EBP2, REL, IKZF2, CDKN1C, GATA3, CTSH, PTPN1, UBE2J1, NCAPG, UBASH3A, OVOL2, COL1A1, SYS1, FAM133A, CXXC5, FLNB, MAP7, ORAI2, RAB11FIP1, ACCS, IRS2, PRKAR2A,
MST1R, PCMT1, FN1, XCL2, ATXN7L3B, FYN, IKZF3, GOLGA8N, ARMCX5, SLC25A23, LEF1, RAB7A, PTP4A3, EVI2B, TFRC, KCNA6, BID, FXYD2, IL23A, ICOS, ASCL4, MARCKS, CTNND1, PIMREG, LDLRAD2,
ENTPD2, BACH2, APOL4, ACTG2, PDCD7, ATP6V1G1, ZG16B, TXLNB, IFITM2, HMGCR, LLGL1, ST3GAL1, TAF3, RAB44, BCL2L1, PGM2L1, VASP, ATG13, AHI1, SERTAD2, SLC35F3, CYS1, ACOT9, POLDIP2, TBL1XR1,
DOCK8, CD300C, CCDC181, ELAPOR1, TCF7, PTRHD1, EEF1AKMT2, ARFIP1, POC1B-GALNT4, TIMP2, OTULINL, CYP1A1, EGFL7, SLC25A36, TSPAN4, LRRN3, STX3, SEC11A, SFTPA2, PIP4K2A, CYLD, ATP5IF1, CHMP4B, MTURN, DEGS2,
IL32, HOXA13, HM13, EMB, EPSTI1, MMP1, ID2, ARHGEF35, SUN2, EVPL, WARS1, RPL37A, CD3D, ZMYND8, SEMA4D, ADA2, PSMB6, FAM9C, CSAG3, TMEM18, IL16, IKBKE, NCR3, TLCD4-RWDD3, PANK2,
FASN, GLB1, BCAS1, APOC2, SNRPB2, OSBPL3, RHOH, NOAZFP, MS4A1, GNA15, APMAP, ST6GALNAC5, RBM17, KRT86, FHL2, PICALM, SCML4, CSAG2, CDHR1, AP1S2, CD96, KIR2DS5, KBTBD2, MRPL14, TMEM200A,
NHERF1, SMIM10, KCNK1, FURIN, GINS1, NUDC, APOL6, PDE4DIP, GADD45B, PHLDA2, BUB1B-PAK6, ZBTB16, TNFSF8, NSFL1C, MIOX, MTCH1, GYG1, SQLE, WASF2, MNMIP1, CD5, EEIG1, CACUL1, JAML, SOX2,
FYTTD1, TUBA1A, NELFB, SCML1, MAVS, RCSD1, ACTN1, ITM2A, EFCC1, KCNN4, TC2N, DSTN, KIR2DS2, PRSS57, NFIA, THY1, DDRGK1, GHRH, KIR2DL5B, MAP10, KLF6, DYNLL2, SPAG16, CLDN7, RASSF4,
ACSS1, SDC4, NKD2, SH3GLB2, FLNC, SKOR1, SDHA, DUSP6, CKMT1A, FOXP1, PTPN7, SLAMF1, SLC17A9, PDE4D, PLCG1, RLN2, ANAPC16, TARP, NT5DC1, LCT, GAS7, PLAC8, RAB8B, SNX5, SMAGP,
LAIR1, MCM3, KIAA0930, SHROOM3, IDH2, TESPA1, CDK1, TBC1D20, AGO2, NUP107, L1CAM, SMAD3, SAR1A, ESYT1, EFR3A, SLCO1B1, SPATA12, ATP2A3, CIB1, KLHDC7B, AIF1, CDC25B, SIM1, ETS2, SELPLG,
CRELD2, EPCAM, ASF1A, ACTN4, PTER, KIR2DS4, COPZ2, STAT1, RHEB, RBPJ, MFHAS1, SLFN5, SMIM3, PPP2R2D, NAV1, PAQR8, SLC5A10, PSMF1, BCR, CRTC3, SLFN12, BIRC3, DNAAF11, S100P, TCEAL4,
SOX4, CORO1B, SH3BP5, B4GALT5, BRD3OS, NUCB2, DMAC1, OSER1, HEG1, PITPNA, ITPK1, TMEM120B, PHGDH, MAP3K8, TSC22D1, ADD3, MRPS26, NDE1, NEDD9, ARRB1, TESMIN, RPL26, ASAP1, SSBP3, PLEKHO1,
HIC1, OAS2, CD52, MCAT, GPR37, SNX1, ALOX5AP, MAPKAPK3, TXNRD3, MTMR9, FGF20, UGP2, TIRAP, SMAD6, IQSEC3, HCST, DDX50, GATA2, TOP2B, MBOAT2, GPN1, CEP41, ANKEF1, PIK3CA, STS,
SPOCK2, GRK3, MICU3, GBP1, FBLN2, OCIAD2, PLA2G12A, CKM, MAP3K6, JARID2, VCAM1, ANGPTL2, GCNT1, LDLRAD4, CDK16, ANXA2, MXD1, FDFT1, MGST2, MMP28, RAB25, SPNS1, NUDT4, SMAD5, MXD4,
IRF1, HMGN3, POLR1A, RGS16, LAIR2, CDRT4

Down-regulated or lower (1507):
AARS1, AARSD1, AASS, AATF, ABAT, ABCB10, ABCG2, ABHD4, ACAA2, ACBD6, ACLY, ACSL4, ACTL10, ACTR2, ACTR3, ACVR1C, ADAM23, ADAR, ADD2, ADGRG5, ADNP2, AEBP2, AFF2, AFF3, AFG3L2,
AGA, AGAP1, AGPAT3, AGPS, AGXT, AKAP17A, AKAP8, AKIRIN1, AKIRIN2, AKNA, AKT3, ALDH1B1, ALG11, ALPK2, ALYREF, AMACR, AMOTL1, AMZ2, ANAPC11, ANAPC4, ANGEL2, ANKRD18A, ANKRD18B, ANKRD50, ANO10,
ANP32E, AP1G1, AP2B1, AP3S1, APBA1, APTX, ARB2A, ARF1, ARF6, ARFGEF3, ARFRP1, ARGLU1, ARHGAP21, ARHGAP23, ARHGAP26, ARHGAP30, ARHGAP32, ARHGAP5, ARHGDIA, ARHGEF11, ARHGEF12, ARID5A, ARL17B, ARL3, ARL4C,
ARL5A, ARL8A, ARL8B, ARPC1B, ARPC4-TTLL3, ARPC5, ARPC5L, ARRDC2, ARV1, ASB1, ASH2L, ASMTL, ASPNAT, ASRGL1, ATAD2, ATAD3B, ATF6, ATG12, ATOX1, ATP10D, ATP1A4, ATP1B1, ATP2B4, ATP5MC1, ATP5MC2,
ATP5MC3, ATP5ME, ATP5MG, ATP5PD, ATP5PO, ATP6V0B, ATP6V0C, ATP6V0E1, ATP8B1, ATP9A, ATP9B, AUP1, B3GALT2, B3GALT4, BAG1, BAIAP2L1, BAIAP3, BARD1, BATF, BATF3, BAZ1A, BBS10, BCAT1, BCL11B, BEND4,
BEX3, BEX4, BFSP2, BHLHE22, BHLHE40, BIRC5, BKGD, BLMH, BLVRB, BMERB1, BMP10, BORCS5, BPNT2, BRCC3, BRD10, BRD4, BRI3BP, BRICD5, BSG, BTN3A3, BZW1, BZW2, C18orf54, C1orf21, C1orf56,
C1orf74, C1QTNF3, C1QTNF9B, C2CD4D, C2CD5, C2orf69, C5orf22, CA2, CACNB1, CACYBP, CADM1, CALM1, CAMK2N1, CAMSAP2, CANT1, CANX, CAPN2, CARMIL1, CARNMT1, CASC3, CASKIN1, CAV1, CBX1, CBX6, CC2D1A,
CCDC102A, CCDC122, CCDC125, CCDC137, CCDC152, CCDC169-SOHLH2, CCDC78, CCL5, CCNL2, CCNT1, CCR1, CCR5, CCR7, CCT3, CCT8, CCZ1B, CD109, CD160, CD2, CD27, CD2BP2, CD58, CD59, CD74, CD81,
CDC42SE1, CDC73, CDCA7L, CDK11B, CDK19, CDK5RAP3, CDK6, CDKN2A, CDKN2B, CDV3, CDX2, CEBPA, CELF1, CELSR2, CEND1, CEP120, CEP15, CERS6, CFAP298-TCP10L, CFAP300, CFL2, CFLAR, CHAF1B, CHCHD10, CHCHD7,
CHD3, CHDH, CHEK2, CHGA, CHLSN, CHMP1A, CHMP2A, CHMP4B, CHMP5, CHSY3, CIDEB, CIITA, CIRSR, CISD3, CLSTN1, CLTA, CLU, CNDP2, CNIH4, CNMD, CNOT1, CNOT6L, CNRIP1, CNTD1, COA3,
COA6, COA7, COASY, COG1, COMMD6, COPA, COPRS, COPS6, COX11, COX18, COX19, COX5A, COX5B, COX7C, COXFA4, CPEB4, CPNE4, CPNE8, CPPED1, CPQ, CPSF2, CPT1A, CPVL, CPXM1, CRABP1,
CRACDL, CRISPLD1, CTBP2, CTNNA1, CTNNAL1, CTPS1, CTSB, CTSC, CTSZ, CTXN3, CUEDC2, CUTA, CXCL9, CXCR3, CXCR4, CXXC4, CYB5R4, CYBC1, CYCS, CYFIP1, CYFIP2, CYP1B1, CYP26A1, CYP2C18, CYP4V2,
CYRIA, DARS2, DBI, DCAF10, DCAF13, DCAF5, DCAF6, DCAF8, DCP2, DCPS, DCXR, DDA1, DDI2, DDR2, DDTL, DDX39A, DDX3Y, DDX52, DDX59, DECR1, DEDD, DEF8, DENND1B, DENND2B, DENND2D,
DERA, DESI2, DHFR, DHRS4, DHX8, DHX9, DIMT1, DIS3, DLAT, DLGAP3, DLX6, DMRT2, DMTF1, DNAH11, DNAH7, DNAH8, DNAJC10, DNAJC15, DNAJC16, DNAJC21, DNM3, DOCK2, DOK1, DOK4, DOK5,
DPAGT1, DPEP2, DPP4, DPY19L1, DRC9, DRG2, DSPP, DST, DTL, DUS1L, DUSP8, DYM, DYRK1A, ECI1, ECI2, EDARADD, EED, EEF1B2, EEF2KMT, EFHD2, EFNA5, EFTUD2, EGFL6, EHD3, EHHADH,
EID1, EIF1, EIF1AY, EIF2B3, EIF3B, EIF3H, EIF4A2, EIF5, ELAC2, ELAPOR2, ELAVL3, ELF4, ELK4, ELL2, ELOB, ELOC, ELOVL4, EMC2, EML1, ENAH, ENGASE, ENY2, EOMES, EPRS1, ERAP1,
ERAP2, ERC2, ERGIC2, ERICH1, ERO1B, ESD, ETF1, ETFB, ETNK1, EXO1, EXOC2, EXOC5, EXTL3, FABP5, FAF2, FAM107B, FAM114A2, FAM135A, FAM13C, FAM149A, FAM167A, FAM171B, FAM177A1, FAM3C, FAM47E-STBD1,
FAM91A1, FARP2, FARS2, FARSA, FASN, FASTKD1, FAU, FAXC, FBP1, FBXL15, FBXL17, FBXO32, FBXO4, FCRLB, FDX1, FDXACB1, FDXR, FERMT1, FGF9, FGFR1, FGR, FIBP, FIG4, FIRRM, FJX1,
FKBP3, FKBP4, FLAD1, FLT3, FLVCR1, FOCAD, FOXB1, FOXC1, FOXO1, FOXQ1, FRMD6, FRMD8, FSAF1, FTCDNL1, FTL, FTO, G3BP2, GABPA, GADD45GIP1, GAK, GALNT1, GAMT, GAN, GAP43, GAPDH,
GAREM1, GET3, GET4, GFOD1, GFRA2, GGA2, GGCX, GGNBP2, GGPS1, GINS3, GLCCI1, GLP1R, GLRX2, GNA12, GNPAT, GNPDA2, GNPNAT1, GORAB, GOSR2, GOT2, GPAA1, GPALPP1, GPAT3, GPATCH2, GPD2,
GPHN, GPHRA, GPR161, GPR37L1, GPR55, GPR87, GPR88, GPRIN3, GPS1, GPT2, GPX7, GRB14, GRB2, GRWD1, GSR, GSTM1, GSTP1, GTF2E2, GTSF1L, GUK1, GZMH, H1-1, HABP4, HACD4, HAT1,
HAX1, HDAC2, HDGF, HDGFL3, HDIP1, HDLBP, HDX, HEATR3, HECTD3, HERC5, HEY1, HEY2, HGSNAT, HIBCH, HIF1A, HIGD1A, HIKESHI, HINT2, HIPK2, HLA-A, HLA-DMA, HLA-DOA, HLA-DPA1, HLA-DQA1, HLA-DQB2,
HLA-DRA, HLA-DRB1, HLA-DRB3, HLA-DRB4, HLA-E, HLF, HMGA1, HMGN5, HMGXB4, HNRNPA2B1, HNRNPAB, HNRNPD, HNRNPH1, HNRNPU, HOMER2, HOXB4, HOXB7, HOXC10, HOXC11, HOXC6, HOXC8, HOXC9, HOXD10, HOXD11, HP1BP3,
HPDL, HRAS, HSBP1L1, HSD17B8, HSPE1, HTATIP2, IARS2, IER3IP1, IFI27L1, IFT25, IGF2BP2, IGFBP7, IGLL5, IKBKB, IKZF1, IL10RB, IL17RB, IL21R, IL2RA, IL36R, IMPA1, IMPACT, INAVA, ING3, ING5,
INKA2, INPPL1, INTS13, INTS7, IPO5, IPO9, IQCB1, IRAK4, IRF2BP2, IRF4, ISG20L2, IST1, ISYNA1, ITGA2, ITGA4, ITGAV, ITM2C, ITPR1, ITPRIPL2, ITSN1, JAGN1, JAM2, JDP2, JHY, JMJD4,
JMJD8, JPT1, JTB, JUN, KANSL1, KBTBD11, KCMF1, KCNJ11, KCTD12, KCTD15, KCTD3, KDELR2, KDSR, KHDC4, KHNYN, KICS2, KIF14, KIF21A, KIF2A, KIF4B, KIF5C, KIFAP3, KL, KLF7, KLF9,
KLHDC10, KLHL20, KLHL42, KLHL9, KPNA6, KPNB1, KSR1, KXD1, LAMC1, LARGE1, LARP1, LARP6, LASP1, LDHB, LDLR, LEPROT, LGALS3, LGALS8, LIMD2, LITAF, LMAN2, LMBRD2, LMCD1, LPGAT1, LRBA,
LRP10, LRP3, LRP8, LRPPRC, LRRC1, LRRC42, LRRC49, LRRCC1, LSAMP, LSM12, LSM4, LTB4R2, LY6G5B, LYN, LYPLAL1, LYST, LZTR1, MACC1, MACIR, MAGEA6, MAK16, MAN2A1, MAP1B, MAP3K20, MAP3K4,
MAP4K4, MAPK1, MAPK1IP1L, MAPK6, MAPK9, MAPKAP1, MARCHF3, MARCHF7, MARK1, MAST4, MAT2A, MBD4, MBIP, MBNL1, MCL1, MCM4, MCPH1, MDGA1, MDM4, MED10, MED21, MED26, MEF2A, MEF2C, MEF2D,
MEIS2, METRN, METRNL, METTL13, METTL26, METTL2A, METTL3, METTL5, METTL8, MFSD2A, MGMT, MGST3, MIA3, MICOS10, MIEN1, MIF4GD, MLXIPL, MMAA, MMADHC, MOGAT1, MPC2, MPHOSPH8, MPRIP, MPV17L2, MRNIP,
MRPL10, MRPL12, MRPL24, MRPL42, MRPL44, MRPL55, MRPL57, MRPL58, MRPL9, MRPS18C, MRPS21, MRPS27, MRPS34, MRPS35, MRPS6, MRPS7, MSL1, MSRB1, MSTO1, MT1E, MTAP, MTG2, MTHFSD, MTOR, MTPN,
MTX1, MX1, MXD3, MYADM, MYCBP2, MYH9, MYO10, MYO19, MYO1E, MYO1F, MYO5B, MYO6, MYO9B, NAA30, NAB1, NACC1, NADSYN1, NAGA, NAGLU, NAP1L1, NAV2, NAXE, NBR1, NCAPD3, NCF4,
NCOA1, NCOA2, NDUFA10, NDUFA12, NDUFA13, NDUFA2, NDUFA3, NDUFA6, NDUFA7, NDUFA9, NDUFAB1, NDUFAF8, NDUFB10, NDUFB6, NDUFB7, NDUFB9, NDUFS1, NDUFS2, NDUFS4, NDUFS6, NEBL, NECTIN3, NENF, NETO2, NFATC2,
NFE2L1, NFIB, NFKB1, NFKBIA, NHP2, NIBAN1, NINL, NISCH, NKG7, NKX2-6, NKX2-8, NLE1, NLGN4Y, NME2, NME4, NME7, NMT1, NOL4, NOP16, NOP9, NOTCH1, NPC2, NPEPPS, NPLOC4, NPM1,
NPPC, NPRL3, NR2C2AP, NRAS, NRIP1, NSF, NSG1, NT5DC2, NTPCR, NUCKS1, NUDCD1, NUDCD2, NUDT17, NUDT22, NUFIP2, NUP133, NUP54, NUP62, NUP93, OASL, OGFRL1, OGT, ONECUT2, OPLAH, ORMDL1,
ORMDL2, OSBPL1A, OSBPL6, OSGIN2, OTUB1, OXA1L, OXR1, P2RY8, PABPC1, PABPN1, PACC1, PACSIN2, PAG1, PAICS, PAQR4, PARD3, PARD3B, PARP1, PARP4, PBX2, PCBP4, PCDHB11, PCF11, PCK2, PCNT,
PCNX2, PDE2A, PDE3A, PDE6B, PDLIM5, PDPK1, PEG10, PERM1, PERP, PEX11B, PFN2, PGBD1, PGGHG, PGGT1B, PGP, PHACTR3, PHC1, PHF21A, PHIP, PHKA1, PHKG2, PHLDA1, PHLDA3, PHRF1, PI4KB,
PIAS2, PIGG, PIGM, PIH1D1, PIM2, PIR, PKM, PKN1, PKP4, PLAAT3, PLAG1, PLCG2, PLEK, PLEKHA5, PLEKHN1, PLK2, PLOD2, PLP2, PLXNC1, PMEPA1, PMFBP1, PMVK, PNO1, PNPO, POC1B-GALNT4,
POGK, POLA2, POLI, POLK, POLR1B, POLR1F, POLR2G, POLR3C, POLR3E, POLR3G, POLR3GL, POMC, POTEF, POU3F1, POU3F2, POU3F3, POU4F1, PPA2, PPARGC1B, PPFIA2, PPIF, PPP1CC, PPP1R15B, PPP1R1C, PPP2R1B,
PPP2R2B, PPP2R3A, PPP2R5A, PPP2R5E, PPP3CC, PPP4R4, PPP6R2, PRDM1, PRDX2, PRDX5, PRICKLE3, PRKCB, PRKCD, PRKCH, PRKCSH, PRMT1, PROK2, PRPF40A, PRPSAP1, PRR13, PSAT1, PSMB4, PSMD1, PSMD11, PSMD14,
PSMD2, PSME1, PSME2, PSME3, PSME3IP1, PSPC1, PSTPIP1, PTAR1, PTCD2, PTGFRN, PTGR3, PTP4A2, PTPMT1, PTPN18, PTPRC, PTPRD, PTPRM, PTPRN2, PWP2, PXMP2, PYROXD1, QKI, RAB20, RAB29, RAB2A,
RAB31, RAB34, RAB3IP, RAB40B, RAB4A, RAB8A, RABGAP1L, RABIF, RAD51C, RAP1A, RAPGEF5, RASSF10, RASSF3, RB1, RBIS, RBM12, RBM27, RBM45, RBM8A, RC3H1, RCOR3, RDX, REC114, REC8, RECQL5,
REEP5, RER1, RETREG1, RFT1, RGS1, RGS10, RGS2, RGS4, RGS5, RHOBTB2, RHOT2, RHOU, RIOK2, RIPK1, RMDN2, RMI1, RNASE1, RNASEL, RNF115, RNF135, RNF157, RNF213, RNPS1, RO60, ROCK1,
RORA, RORB, RPA3, RPE, RPF1, RPL12, RPL13A, RPL17-C18orf32, RPL18A, RPL19, RPL21, RPL23, RPL36AL, RPL38, RPL7, RPP25L, RPRD2, RPS10-NUDT3, RPS11, RPS14, RPS2, RPS20, RPS29, RRAGC, RRP1B,
RSKR, RTRAF, RTTN, RUNX1, RWDD2B, RXYLT1, S1PR5, SAMD1, SANBR, SART3, SATB2, SAV1, SAYSD1, SBNO1, SCAF1, SCAMP2, SCAMP3, SCARB1, SCCPDH, SCD5, SCFD2, SCYL3, SDAD1, SDC2, SDE2,
SDF2, SDHAF4, SEC11C, SELENOP, SEPTIN10, SEPTIN11, SEPTIN2, SEPTIN4, SEPTIN5, SEPTIN9, SERPINB1, SERPINB6, SERPINB9, SESTD1, SETBP1, SETD6, SETDB1, SF1, SF3B1, SF3B2, SFRP4, SFT2D2, SGCB, SGO2, SGSH,
SH2D1A, SH2D2A, SH3BGRL2, SH3RF2, SH3TC1, SHB, SHCBP1, SHOX2, SIL1, SIMC1, SIPA1, SIRT7, SIX3, SKA3, SKIC2, SKIL, SLC12A2, SLC13A2, SLC15A4, SLC19A1, SLC22A10, SLC23A3, SLC25A17, SLC25A19, SLC25A2,
SLC25A23, SLC25A24, SLC25A3, SLC25A37, SLC25A4, SLC25A46, SLC25A6, SLC26A2, SLC28A3, SLC2A1, SLC2A4RG, SLC35F2, SLC36A4, SLC38A10, SLC38A3, SLC39A1, SLC39A14, SLC39A6, SLC41A1, SLC41A2, SLC43A3, SLC46A3, SLC4A7, SLC5A2, SLC6A4,
SLC9A7, SLIRP, SLTM, SMAD1, SMARCA4, SMARCE1, SMIM14, SMIM15, SMPDL3A, SMU1, SMYD3, SNAP47, SNAPIN, SNRPE, SNTA1, SNX13, SNX18, SNX19, SNX2, SNX27, SNX4, SNX6, SNX8, SNX9, SOCS2,
SOCS4, SOCS6, SON, SORBS3, SORL1, SP2, SP3, SP4, SP5, SPACA3, SPART, SPATA13, SPATA3, SPATS2L, SPC25, SPOP, SPPL2A, SPRY1, SPRYD7, SRD5A3, SRGAP2B, SRGAP2C, SRP54, SRP68, SRRM2,
SRSF12, SSBP4, SSX2IP, ST6GALNAC4, STAM2, STARD6, STEAP3, STXBP6, SUB1, SUGT1, SUMO1, SUMO2, SUZ12, SV2A, SYN3, SYNE1, SYNE3, SYNRG, SYT1, SYT12, TACC1, TACC3, TADA2A, TAF15, TAF2,
TAGLN2, TANC2, TANGO2, TANK, TARS1, TATDN3, TBC1D22A, TBC1D31, TBL1X, TBX1, TBX21, TBXAS1, TCERG1, TCF25, TCF7L2, TCIRG1, TEN1, TENM1, TENT5A, TEPSIN, TFAP2A, TFB1M, THEM4, THEM5, THEMIS,
THUMPD2, TIMELESS, TIMM10, TIMM17A, TIMM21, TIMM8B, TIMM9, TIPRL, TJP2, TK1, TKFC, TLE1, TLN1, TLX2, TM7SF2, TM7SF3, TMBIM4, TMCO1, TMEFF2, TMEM127, TMEM135, TMEM165, TMEM167A, TMEM183A, TMEM184A,
TMEM185B, TMEM218, TMEM243, TMEM255B, TMEM260, TMEM74, TMEM98, TMSB4Y, TMTC2, TMTC4, TMX1, TMX3, TNFAIP8L2-SCNM1, TNFRSF25, TNIK, TNPO1, TNPO2, TNPO3, TNRC18, TOB1, TOMM20, TOMM5, TOMM7, TOP2A, TOX2,
TP53BP2, TP63, TP73, TPBG, TPD52, TPM3, TPRG1, TRA2B, TRAF6, TRAPPC3, TRAPPC8, TRERF1, TRIB1, TRIM11, TRIM26, TRIM38, TRIM48, TRIM49, TRIM61, TRIM7, TRIO, TRIOBP, TRMT10A, TRMT10B, TRMT1L,
TRNT1, TRPA1, TRPS1, TSEN15, TSEN34, TSLIG1, TTC1, TTC28, TTC39C, TTF2, TUBA1C, TUBA3C, TUBB, TUBB2A, TUG1, TXN2, TXNL1, TXNL4A, TYK2, U2AF1, UAP1, UBA52, UBA6, UBAP2, UBE2D3,
UBE2E3, UBE2I, UBE2N, UBE2Q1, UBE2R2, UBE2Z, UBL4B, UBR5, UBTF, UBXN10, UBXN8, UCHL5, UCK2, UFC1, UFM1, UGT2B17, UHMK1, UPF1, UQCRC2, URB1, USO1, USP13, USP21, USP22, USP25,
USP36, USP46, USP9Y, UTP15, UTP25, UTP6, UTY, VAMP4, VAMP5, VANGL1, VASH2, VCF1, VCP, VOPP1, VPS13B, VPS25, VPS37A, VPS72, VRK3, VSIG2, VWA1, WAC, WBP2, WDR1, WDR45B,
WDR7, WDR77, WDR83OS, WDR89, WIPF2, WIZ, WNK1, WNT3, WSB1, WWC3, XPO1, XPO7, XPR1, YAF2, YBX1, YIPF2, YIPF5, YWHAZ, ZBTB37, ZBTB38, ZBTB7B, ZC3H11A, ZC3H12C, ZC3H13, ZCCHC14,
ZDHHC14, ZDHHC20, ZDHHC5, ZEB2, ZFAND5, ZFAT, ZIC5, ZMAT1, ZNF124, ZNF143, ZNF177, ZNF18, ZNF207, ZNF24, ZNF281, ZNF316, ZNF331, ZNF462, ZNF473, ZNF516, ZNF521, ZNF532, ZNF672, ZNF678, ZNF687,
ZNF704, ZNF740, ZNF746, ZNF766, ZNF827, ZNF830, ZPR1

Set: GSE188570,GSE188571 3 V 1 DECITABINE HUMAN
Study: GSE188570, GSE188571
